Organism: Homo sapiens
Source: Harmonizome dataset LINCS L1000 CMAP Chemical Perturbation Consensus Signatures
Set type: small molecule perturbation
Association: gene-small molecule associations by differential expression of gene following small molecule perturbation
Measurement: gene expression by L1000 assay

Increased expression (1):
ADI1

Gene list: I-BET-151
